Set: CDK11B knockdown 96h A375
Species: Homo sapiens
Database: Enrichr library L1000 Kinase and GPCR Perturbations
Set type: genes differentially expressed after knockdown, knockout, mutation or overexpression of the named gene
Resource: https://clue.io/

Up-regulated or higher (300):
RREB1, CACNA1E, POLR1HASP, PCDHB13, ZNF197, HS6ST1, DHX16, MTA1, ZCCHC10, YEATS2, SPINT3, HSPA4, CIRSR, POU4F3, DNAJA2, FZD1, HCG4B, ZNF573, ZNF195, NECTIN1, MBL1P, H2BC11, ECM1, SERPINA5, SPAG8,
DDX51, SPOUT1, GAS8-AS1, LIMK2, PFDN4, ADCY9, AKIRIN2-AS1, CNOT4, TRIM13, PSMA7, TAF1D, CHAT, MEN1, FGF5, ZFYVE9, TTC21B, SCAF11, KIAA1654, ABCC9, RAB33B, ACTG2, NUFIP1, ZNF204P, RPS6KA6, PDX1,
RAD52, LOC100130741, KIF17, CDK10, UBE2W, RAB11FIP3, GEMIN8, CNGB1, CUL3, TSPY1, ZNF12, DDR1-DT, SEC24B, ZNF587, PRR15L, INTS3, TRAF5, RRN3P1, KCNB2, ACKR5, FAM224A, BTRC, PSMC4, DAXX, KLHL18,
EXPH5, CGRRF1, LOC339290, KAT2A, SNRK, MAN1B1, ZNF442, INHBA, DUSP11, GPR32, MASP1, ZDHHC17, RASAL2, TAF1C, CAMSAP2, RBM5, RAB38, ANGPT2, WARS2, RSBN1, LOC100294145, IFNA14, ANKFY1, FBXO46, CACNA2D1,
FAP, MID2, RBM41, PCDH7, CROCCP3, ADAMTS2, PRR14L, ZNF419, NFATC4, EHF, PUM1, DDX27, IFNA4, ZNF222, SIKE1, MAP3K11, JAG2, SUZ12P1, FOXN2, MGAT3, TBCC, IL21, PTPRU, DSG1, PEX5L,
ZNF696, CCN2, TERF2, AQR, BUB1B, LMNA, MEGF8, TRPA1, TBX2, TNMD, LATS1, H4C5, MGC2889, AFDN-DT, MAFG, SCN8A, CHN1, LOC100131298, UBC, FBXL12, OBI1, CYP7B1, PPP1R12B, NF1, QTRT1,
ZNF224, FAABTP, CXXC4, RBM8A, PDLIM3, TMEM208, GABBR2, DACT1, FOXD2, SRSF10, TRIB3, LIN37, PCDHGB5, LOC100507630, RBM22, DCAF13, KLF17P1, SPIN2A, ZNF362, TLK2, SHC1, CDC16, HTRA2, CLCN4, MMP24,
MASP2, SLIT3, CHMP1B, TBX5, IL9R, NOTCH2NLA, AAR2, LRRC2, ZNF79, NAA40, FAM215A, WRNIP1, GNAT2, EIF2AK1, RRH, RXRB, LOC155060, ARGLU1, TGIF2, ABO, PPP1R12A, IFT57, EPB41L4A, ZC3H15, PTPN14,
LDLRAD4, PLAAT2, RAB23, EBLN2, PPM1E, WSCD2, CELF1, CFDP1, NHLH2, DIP2A, SFSWAP, RRP15, NGDN, NCR2, DDX60, DBF4B, IL17A, SH2D3C, PCDHGA8, KCNK2, COLQ, FAM106A, BAG6, HTR3B, TAF1A,
NFE2L1, FGD1, TEP1, SERPINH1, KIF25-AS1, MAGEB1, ELP6, PHF20L1, SAG, CPNE1, TIMP3, MTRF1L, CCNL1, DR1, UNC45A, OCLM, EPB41L5, LOC389906, IER5, ZNF44, PTP4A1, MMP15, IRX4, GRM8, MTSS2,
CYTH2, SPRY2, THRA, CIAO3, HYDIN, RXRG, MTERF3, EIF3M, NFIL3, VAV2, DLG5, TCF25, DCUN1D2, ZFP2, TTLL4, ASCC2, GCC1, CEBPD, VEZT, C8orf44, GRIN2B, LOC51145, MYT1, MOK, ZKSCAN8,
NTF3, CNOT2, FRYL, TBC1D8B, NAP1L4, ANKRD55, LTBP2, FUBP1, GPR15, UFL1, ZNF133, DLGAP1, WWP2, ITFG2, KRTAP2-4, MBTD1, TRIM15, KCNA5, ASNS, KRT23, GFRA4, TRD, GCN1, TAF7, PREX2

Down-regulated or lower (300):
ABCB8, ABHD10, ACAP1, ACBD4, ACTR6, ADAM8, ADISSP, ADPRH, ADRA1D, AGFG1, AGO1, AK2, AKR1C2, AKR1C3, ALAD, ALG6, ALKBH4, ALPI, ANKRD40, ANXA2P2, APLP1, APOL6, ARK2N, ARL6IP4, ASCC1,
B4GALT1, BAG1, BEAN1, BFSP1, BTN1A1, BZW1, C14orf93, CACNA1A, CAMK2B, CANX, CAPN10, CATSPERG, CBL, CCNO, CCT4, CCZ1, CD160, CD3E, CDC25A, CDC45, CEBPA, CENPB, CENPN, CEP55, CHEK1,
CHRNA6, CHRNB1, CINP, CLDN18, CLEC3B, CLN6, CMKLR1, CNOT9, CNTLN, COX16, COX8A, CRHR2, CSK, CSRP1, CTSL, CUL4B, CYP20A1, DCTN5, DDX46, DMAC2L, DNAJC9, DNASE1L1, DNM1L, DOC2A, DPH5,
DRC9, DSCC1, DUSP22, E2F4, E2F8, EFHD2, ENOSF1, EPM2A, ERO1A, ETV6, FARSA, FBXO41, FEV, FGF16, FGGY, FKBP15, FNDC8, FOLH1B, GALK1, GALNT10, GALR3, GATD3, GCNT2, GDE1, GDI2,
GFRA2, GIP, GLE1, GLRX3, GLUD2, GRAP2, GSAP, GSTM4, GSTZ1, GTF2E1, H2BC13, HADHA, HIRIP3, HMGB3, HMOX2, HOXC10, HPN, HS2ST1, HS3ST3B1, HSD17B11, HSDL2, HTR1A, IFT52, IGHMBP2, IL4,
IMPDH1, INCENP, INTS14, IPO4, IPO7, ISCA1, ITGB5, JADE2, KANSL3, KCNK7, KCNN1, KDELR3, KIF18B, KIR3DX1, KPTN, KRT85, KRTAP5-9, LCAT, LILRA6, LINC01963, LLPH, LMAN1, LOC100287483, LOC441601, LPO,
LSM14A, LYZL6, M6PR, MAP1LC3C, MAP6D1, MAPK13, MAPKAP1, MAPKAPK2, MCM2, MCTP2, MECP2, MET, MISP, MKLN1, MPRIP, MRFAP1L1, MRPL48, MRPL49, MTMR12, MTNR1B, MUSK, MXRA7, MYCBP, NAA50, NDC1,
NDUFAF1, NDUFS1, NEK4, NKX6-1, NNMT, NOP16, NPLOC4, NR2F2, NSL1, NUDT1, NUDT18, NUP85, OR7E14P, ORC5, PAX9, PCYT1B, PDGFB, PEX5, PFKL, PHF7, PIGC, PIK3R3, PLA2G15, PLOD1, PLSCR4,
POT1, PPP1CC, PPP1R7, PPP3CB, PRAMEF11, PRKAA2, PRMT5, PRODH2, PSMB7, PSMB8, PSMC3IP, PSMG2, PTGIS, PVR, PYCR1, PYGL, RBL1, REEP2, REEP4, RGS11, RGS14, RNF10, RNF2, RNPEP, RPA2,
RPAP1, RPL12, RPL13A, RPL15, RPL21, RPL27, RPL30, RPL34, RPL6, RPLP0, RPS18, RPS3A, RPS4X, RPS6, RRP7A, S100A6, SAGE1, SELENOT, SEPTIN2, SH2D2A, SH3GL1, SHMT1, SLC12A5, SLC18A3, SLC25A13,
SLC2A8, SLC35F2, SLC39A1, SLC39A9, SLC9D1, SPAG11B, SPRR2C, SPX, SRSF9, STK25, STRA6, SUCLG2, SUOX, SUZ12, TAAR3P, TACR3, TBX4, TKFC, TMEM14A, TMEM238L, TMEM94, TMPRSS5, TNFAIP2, TNFSF8, TPI1,
TRAPPC12, TRIM3, TRIM58, TRPM8, TSPAN14, TSPAN3, UCHL5, UIMC1, ULK4, UMPS, UNC13B, UPK3A, URM1, UTF1, VDAC3, VLDLR, VPS33B, VWA7, WDFY3, WWOX, YIPF1, ZBTB14, ZNF467, ZNF576, ZWINT
